Perturbed factor: Tsc22d4 (DataSet_11_169)
Species: Mus musculus
Database: KnockTF
Method: differential expression after knockdown or knockout of a transcription factor or cofactor; direction is not given

Most changed genes, in the source's order (500):
Mx1 Rsad2 Oasl2 Ifit2 Ifit1 Mmp13 Slfn4 Cmpk2 Cxcl10 Ccl5 Ms4a4c Ifi44 Oasl1 Ubd Ccl7 Ddx60 Usp18 Ccl2 Slpi Zbp1 Sprr1a Gzmb Defb1 Gbp3 Ly6d
Ccl12 Slfn8 Xaf1 Cd274 Ms4a4b Gzma Tlr3 Tuba8 Ms4a7 Ly6a Gbp2 Isg20 AW011738 Dhx58 Mx2 Abcb1a Ms4a6b Lgals3 Fos Atf3 Slfn1 Ugt2b38 Ms4a6d Mmp12 Trex1
Id1 Samd9l Mlkl Ccl3 Tnfrsf12a Mt2 Gbp6 Rbm43 S100a6 Btc Sell Cdkn1a Parp11 Elovl6 Tor3a Tlr2 Serpinb6b Otud1 Hes6 Ifih1 Irf7 Zc3hav1 Colec10 Igtp Znfx1
Ifi204 Nkg7 Wfdc3 S100a4 Rgs1 Serpina3g Slamf9 Ifi27l2a Pmaip1 Gdf15 Ifi27l2b Serpina4-ps1 Rtp4 Phlda3 Slc15a3 Ccrl2 Gstm3 Rnase6 Plscr1 Plac8 Sult1c2 Il18bp Dyrk3 Polr2g Fasn
Plek Capg Fgl2 Parp12 Stat1 Evi2a Shisa5 Stard4 Thrsp Acly Spic Bambi Casp4 Coro1a Ifitm6 Glipr1 Ifi47 Eif2ak2 Jun Egr1 Parp14 Daxx Clec7a Polr3g Lcn2
Ms4a6c Irgm1 Cd300lf Nt5c3 Cbr3 Lpin1 Cd72 Ifi35 Tlr13 Pnpla3 Il2rg Pank1 Srxn1 Samhd1 Mvd Adamdec1 Lpxn Cd68 Slfn2 Tnfsf10 Klf6 Psmb8 Vsig4 Spp1 Ppara
Cd207 Upp1 H2-T24 Ccl4 Gpnmb Lgals3bp Bst2 Rdh11 Ly9 Pml Celsr1 Fcgr1 Slamf8 Hmgcr Mn1 Btg2 Cyp39a1 Adar Mt1 Nmi Cd48 Cyp2d13 Tap1 Slamf7 Ccl6
Lss Mpeg1 Gsta2 Slc22a7 N4bp2l1 Plk2 AI413582 F13a1 Gas1 Ube2l6 Mid1ip1 Rnf135 Parp9 Trim21 Ier3 Reln Aacs Pycard Enc1 Blnk Cd69 Cd52 Klrd1 Cd3g Acss2
Mitd1 Anxa2 Hck Oas1c Ifi203 Lsp1 Cxcl11 Ctla2a Cd300lb Nsdhl Dclk3 Orm2 Il15 Cxcl9 Pkhd1 Igfbp3 Lgmn Efhd2 Tm7sf2 Ly6e Oas3 Krt8 Afp Tor1aip1 Ehd4
Rhoc Ch25h Me1 Oas2 Ier5 Epsti1 Soat1 Il33 Cyp51 Sfxn5 Cytip Ppl Zfp101 Slc17a5 Rasgef1b Prss8 Nox4 Xdh Hmox1 Hspa1a Cyba Fcgr4 Cd84 Abat Rhob
Acot9 Tiam2 Il1rn Tubb6 Spon1 Elovl5 Aox3 Ptprc Ankrd33b Tdrd7 Clec4f Ccdc120 Gchfr Vcam1 Alpl Ccl24 Mtmr11 Col27a1 Cd3d Clec4a3 Nid1 Krt18 Mmgt1 Cd53 Acsl3
Tmem43 Fxyd5 Tmem140 Dhdh Pnpla5 Enpp4 Lrrc28 Vim Ly6i Sulf2 Gpr65 Naip2 Itgb2 Ccnd2 Camk1d Ddit3 Slco3a1 Acot10 Casp1 Nqo1 C3ar1 Tspyl4 Metrnl Evl Junb
Psmb9 Sptlc2 Dtx3l P2ry14 Gadd45b Emp1 Mgll Psrc1 Wfdc2 Alox5ap Pdk2 Trafd1 Lpp Ncf4 Rgs2 Dio1 Cd36 Srgn Tiparp Hpse Ndufb3 Itih5 Zfp810 Fastkd1 Scd1
Il10ra Ltb Ifrd1 Reck Lst1 Pcsk9 Slc1a2 Hspb6 Olig1 Lyve1 Relb Esco2 Psme1 Tlcd1 Zfyve21 Tlcd2 Msra Dck Gla Oas1b Ca14 Aldoc Gale Tmem25 Ccdc86
Bax Ccnd1 G6pc1 Sdr9c7 Cyp4a10 Acsl1 Paqr7 Id3 Klrk1 Gck Ms4a4d Herpud1 Aqp8 Pla2g7 Morc3 Ogfr S100a8 N4bp1 Lrat Acot1 Dhcr7 Thbs1 G3bp2 Treml6 Ccng1
Usp25 Nampt Cmah Icam1 Pxk Pnpt1 Klf12 Aif1 Tmem106a Slc66a3 Cd83 Adam8 Clic4 Hycc2 Phc2 Aph1b Pcgf5 Ets2 Vegfb Dock11 Impa1 Trim2 Cyp17a1 Tbk1 Slc16a5
Plscr2 Grem2 Rab8b Sectm1a Pik3ap1 Gsta4 Cyb5b Agfg1 Tnfaip3 Laptm5 Usp3 Selplg Fhit Scap Tm4sf4 Tnfaip8l1 G0s2 Ca13 Mfhas1 Dnajb14 Tap2 Ank Map1lc3b Nfe2l2 Cyp4f18
Clcn2 Ttc38 Smpdl3b Fcer1g Bace1 Tapbp Mxi1 Egr2 Fyb1 Anxa5 Plekha2 Tmem218 Mdm2 Trim25 Slc1a1 Stab2 Hcls1 Hsd17b7 Uevld Cd86 Myd88 Tyrobp Ddit4l Rbl2 Sqle
Gmnn Dhtkd1 Pklr Trp53inp1 Psmb10 Gpr35 Gimap7 Thbd Clec4d Slc35f5 Lmo2 Tcirg1 Fads2 H2-M3 Ggcx F11r Pdk1 Arhgap25 Slc16a6 Arhgef16 Cstb Glrx5 Pde9a Saa2 Atp6v1a
Cd8b1 Entpd4 Uap1l1 Dusp6 Tgfbi Prkdc Itgax Dnase2b Tmem184c Hyal1 Gamt Ctdspl Elf1 Fabp7 Pank3 Trem3 S100a9 Prom1 Npc2 Slc33a2 Osbpl3 Sap30 Samsn1 Zdhhc14 P4ha2
